# CPC003 PC3 24H-vinblastine sulfate-10.0

Organism: Homo sapiens
Source: Enrichr library LINCS L1000 Chem Pert
Set type: genes differentially expressed after treatment with a drug or compound
Resource: https://clue.io/

Up-regulated or higher (62):
- ABCD3 (ATP binding cassette subfamily D member 3)
- ADCYAP1 (adenylate cyclase activating polypeptide 1)
- ADH5 (alcohol dehydrogenase 5 (class III), chi polypeptide)
- AKR1B1 (aldo-keto reductase family 1 member B)
- ANKRA2 (ankyrin repeat family A member 2)
- ANXA11 (annexin A11)
- AP1S1 (adaptor related protein complex 1 subunit sigma 1)
- AP1S2 (adaptor related protein complex 1 subunit sigma 2)
- APAF1 (apoptotic peptidase activating factor 1)
- APOE (apolipoprotein E)
- ATG4A (autophagy related 4A cysteine peptidase)
- ATP2B1 (ATPase plasma membrane Ca2+ transporting 1)
- BRCA2 (BRCA2 DNA repair associated)
- C1QB (complement C1q B chain)
- CACNG4 (calcium voltage-gated channel auxiliary subunit gamma 4)
- CACNG5 (calcium voltage-gated channel auxiliary subunit gamma 5)
- CASP1 (caspase 1)
- CCL18 (C-C motif chemokine ligand 18)
- CENPS (centromere protein S)
- CERS4 (ceramide synthase 4)
- CFH (complement factor H)
- CHD7 (chromodomain helicase DNA binding protein 7)
- CHRNA4 (cholinergic receptor nicotinic alpha 4 subunit)
- CLDN7 (claudin 7)
- CRLF2 (cytokine receptor like factor 2)
- CROCC (ciliary rootlet coiled-coil, rootletin)
- CTRB2 (chymotrypsinogen B2)
- DCAF11 (DDB1 and CUL4 associated factor 11)
- DCTN5 (dynactin subunit 5)
- DPM2 (dolichyl-phosphate mannosyltransferase subunit 2, regulatory)
- DTNB (dystrobrevin beta)
- EI24 (EI24 autophagy associated transmembrane protein)
- EMC7 (ER membrane protein complex subunit 7)
- GNAI3 (G protein subunit alpha i3)
- GNL3L (G protein nucleolar 3 like)
- GPR153 (G protein-coupled receptor 153)
- HLA-B (major histocompatibility complex, class I, B)
- IKBKE (inhibitor of nuclear factor kappa B kinase subunit epsilon)
- ISYNA1 (inositol-3-phosphate synthase 1)
- JPT2 (Jupiter microtubule associated homolog 2)
- LRFN4 (leucine rich repeat and fibronectin type III domain containing 4)
- NELFCD (negative elongation factor complex member C/D)
- PHKB (phosphorylase kinase regulatory subunit beta)
- PIGB (phosphatidylinositol glycan anchor biosynthesis class B)
- PIK3R3 (phosphoinositide-3-kinase regulatory subunit 3)
- PVR (PVR cell adhesion molecule)
- RNMT (RNA guanine-7 methyltransferase)
- RPN1 (ribophorin I)
- SDHB (succinate dehydrogenase complex iron sulfur subunit B)
- SMNDC1 (survival motor neuron domain containing 1)
- SMYD3 (SET and MYND domain containing 3)
- TGFBR2 (transforming growth factor beta receptor 2)
- TSKU (tsukushi, small leucine rich proteoglycan)
- UBE2C (ubiquitin conjugating enzyme E2 C)
- UBQLN2 (ubiquilin 2)
- VAV3 (vav guanine nucleotide exchange factor 3)
- ZNF783 (zinc finger protein 783)
- ZNF79 (zinc finger protein 79)
- ZNHIT2 (zinc finger HIT-type containing 2)
- ZNHIT6 (zinc finger HIT-type containing 6)
- ZPBP (zona pellucida binding protein)
- ZRSR2 (zinc finger CCCH-type, RNA binding motif and serine/arginine rich 2)

Down-regulated or lower (57):
AGGF1, AKTIP, ANAPC5, AP2B1, ASS1, ATF4, ATP6V1D, BABAM2, BBLN, BCL6, C14orf93, CAB39, CASKIN2, CCL18, CDK10, CDKN1A, CEP97, CES3, CHRNA4, CLDN11, CLTC, CNOT4, COPB2, CRB1, DCUN1D4,
DDX3X, DTNA, DUSP3, ECEL1, EIF4EBP1, ELAVL4, EP300, EPRS1, FOLH1, FOXG1, GADD45A, GAP43, GFPT1, GNAS, GRB10, HAVCR1, HEMK1, HFE, LHCGR, LLPH, LSR, MAPKAPK2, MYL9, NPRL3, NRSN2,
PIP4K2B, RECK, SYPL1, TM9SF3, UBE2A, ZNF83, ZNF862
